Set: CPC001 PC3 24H-brefeldin a-10.0
Species: Homo sapiens
Database: Enrichr library LINCS L1000 Chem Pert
Set type: genes differentially expressed after treatment with a drug or compound
Resource: https://clue.io/

Up-regulated or higher (110):
- ABRAXAS2 (abraxas 2, BRISC complex subunit)
- ACTN2 (actinin alpha 2)
- ADCYAP1 (adenylate cyclase activating polypeptide 1)
- ADGRD2 (adhesion G protein-coupled receptor D2)
- ADH5 (alcohol dehydrogenase 5 (class III), chi polypeptide)
- AKR1C2 (aldo-keto reductase family 1 member C2)
- APEH (acylaminoacyl-peptide hydrolase)
- APOE (apolipoprotein E)
- ASRGL1 (asparaginase and isoaspartyl peptidase 1)
- ATF7IP (activating transcription factor 7 interacting protein)
- ATP2C1 (ATPase secretory pathway Ca2+ transporting 1)
- ATXN10 (ataxin 10)
- BTF3P11 (basic transcription factor 3 pseudogene 11)
- BUB1 (BUB1 mitotic checkpoint serine/threonine kinase)
- C5 (complement C5)
- CALM1 (calmodulin 1)
- CALM3 (calmodulin 3)
- CANX (calnexin)
- CASP1 (caspase 1)
- CAV2 (caveolin 2)
- CBLL1 (Cbl proto-oncogene like 1)
- CCL25 (C-C motif chemokine ligand 25)
- CCNA2 (cyclin A2)
- CCP110 (centriolar coiled-coil protein 110)
- CCT6A (chaperonin containing TCP1 subunit 6A)
- CDK10 (cyclin dependent kinase 10)
- CELSR3 (cadherin EGF LAG seven-pass G-type receptor 3)
- CEP76 (centrosomal protein 76)
- CFH (complement factor H)
- CFLAR (CASP8 and FADD like apoptosis regulator)
- CHEK1 (checkpoint kinase 1)
- CHEK2 (checkpoint kinase 2)
- CHMP4A (charged multivesicular body protein 4A)
- CHRM3 (cholinergic receptor muscarinic 3)
- COPS7A (COP9 signalosome subunit 7A)
- COQ8B (coenzyme Q8B)
- CORIN (corin, serine peptidase)
- CPD (carboxypeptidase D)
- CYP2W1 (cytochrome P450 family 2 subfamily W member 1)
- DAG1 (dystroglycan 1)
- DCAF10 (DDB1 and CUL4 associated factor 10)
- DCHS2 (dachsous cadherin-related 2)
- DMWD (DM1 locus, WD repeat containing)
- DNAJB1 (DnaJ heat shock protein family (Hsp40) member B1)
- DNMT3L (DNA methyltransferase 3 like)
- DPM2 (dolichyl-phosphate mannosyltransferase subunit 2, regulatory)
- DSE (dermatan sulfate epimerase)
- DYRK3 (dual specificity tyrosine phosphorylation regulated kinase 3)
- ECEL1 (endothelin converting enzyme like 1)
- EGF (epidermal growth factor)
- EIF3A (eukaryotic translation initiation factor 3 subunit A)
- ENPEP (glutamyl aminopeptidase)
- EPN2 (epsin 2)
- EPOR (erythropoietin receptor)
- ERG28 (ergosterol biosynthesis 28 homolog)
- EZH1 (enhancer of zeste 1 polycomb repressive complex 2 subunit)
- FBN2 (fibrillin 2)
- FBXW11 (F-box and WD repeat domain containing 11)
- FNDC3B (fibronectin type III domain containing 3B)
- FOXF1 (forkhead box F1)
- FSCN1 (fascin actin-bundling protein 1)
- GAA (alpha glucosidase)
- GAS1 (growth arrest specific 1)
- GCFC2 (GC-rich sequence DNA-binding factor 2)
- GDI2 (GDP dissociation inhibitor 2)
- GPHN (gephyrin)
- GPRASP1 (G protein-coupled receptor associated sorting protein 1)
- GTSE1 (G2 and S-phase expressed 1)
- H2AZ2 (H2A.Z variant histone 2)
- H4C1 (H4 clustered histone 1)
- HCG9 (HLA complex group 9)
- HNRNPDL (heterogeneous nuclear ribonucleoprotein D like)
- HS2ST1 (heparan sulfate 2-O-sulfotransferase 1)
- JPT2 (Jupiter microtubule associated homolog 2)
- JUN (Jun proto-oncogene, AP-1 transcription factor subunit)
- LAP3 (leucine aminopeptidase 3)
- MAIP1 (matrix AAA peptidase interacting protein 1)
- MAP2K2 (mitogen-activated protein kinase kinase 2)
- MEIS3P1 (Meis homeobox 3 pseudogene 1)
- MNAT1 (MNAT1 component of CDK activating kinase)
- MPC2 (mitochondrial pyruvate carrier 2)
- MPIG6B (megakaryocyte and platelet inhibitory receptor G6b)
- MTMR7 (myotubularin related protein 7)
- NBR1 (NBR1 autophagy cargo receptor)
- NCR3 (natural cytotoxicity triggering receptor 3)
- NOP14 (NOP14 nucleolar protein)
- PAX4 (paired box 4)
- PCDH1 (protocadherin 1)
- PCK2 (phosphoenolpyruvate carboxykinase 2, mitochondrial)
- PLCE1 (phospholipase C epsilon 1)
- PRKAG2 (protein kinase AMP-activated non-catalytic subunit gamma 2)
- PTK2B (protein tyrosine kinase 2 beta)
- RALBP1 (ralA binding protein 1)
- REG1CP (regenerating family member 1 gamma, pseudogene)
- REX1BD (required for excision 1-B domain containing)
- RHOV (ras homolog family member V)
- RPA2 (replication protein A2)
- RPS6 (ribosomal protein S6)
- RRAGA (Ras related GTP binding A)
- SDHAF3 (succinate dehydrogenase complex assembly factor 3)
- SMC1A (structural maintenance of chromosomes 1A)
- SPEN (spen family transcriptional repressor)
- TKFC (triokinase and FMN cyclase)
- TRAPPC3 (trafficking protein particle complex subunit 3)
- TRMO (tRNA methyltransferase O)
- VAPB (VAMP associated protein B and C)
- VAV3 (vav guanine nucleotide exchange factor 3)
- VWA7 (von Willebrand factor A domain containing 7)
- YME1L1 (YME1 like 1 ATPase)
- ZWINT (ZW10 interacting kinetochore protein)

Down-regulated or lower (237):
ABCA5, ABCA6, ABCC5, ACAA2, ACAD8, ACOX1, ACSBG1, ACTA1, ACTB, ACTR5, ADAM5, ADAMTS7, ADAR, ADCK2, ADCY1, AFF1, AGGF1, AHCYL2, AKR1C1, AMACR, AMD1, AMZ2, ANKHD1, ANKLE2, ANKRA2,
ANKRD12, AP1M2, APAF1, APC2, API5, APOOL, APPBP2, AQP7, ARHGAP25, ARHGDIB, ARHGEF4, ARHGEF40, ARL1, ARL3, ARMC8, ARMC9, ARMH3, ASB1, ASB8, ASTN1, ATF1, ATF5, ATP5MJ, ATP6V0A1, ATP6V0A2,
ATP6V1D, ATP8B4, ATXN2L, AURKA, B4GALT3, B4GALT4, BABAM2, BAIAP2, BATF, BCLAF1, BDH2, BHLHE40, BLCAP, BRD3OS, BTN3A1, C2CD2, CACNB1, CALHM2, CAPRIN1, CAPRIN2, CASK, CCL5, CD47, CD84, CD86,
CDC14A, CDC14B, CDC16, CDC42EP4, CDH18, CDK7, CDKL5, CDKN2D, CEP85, CES3, CHD9, CLN8, CNOT2, COIL, COL10A1, COL4A3, COL5A1, COMMD8, COMT, COPZ1, COX6A1, CPLANE1, CR2, CRISP3, CRK,
CTNND1, CTSE, CXCR1, CYP1A1, DAXX, DCAKD, DCTN3, DDR1, DEGS1, DLEC1, DLX4, DNAH6, DNPH1, DPY19L2P2, DSG2, DTNB, DUSP3, DYNC2LI1, EED, EEF1D, EGFR, EHMT1, EIF4G1, EPHA3, EPHA4,
EPHB1, ESRRA, EVL, F11R, FAM120A, FAM149A, FAM149B1, FBXW4P1, FCAR, FDFT1, FERMT2, FGFR2, FGFR3, FH, FKBP1A, FN1, FOLH1, FRAT1, FRAT2, FUBP1, FXYD3, FXYD7, GABRG2, GAPDH, GFI1B,
GK, GNAS, GPATCH3, GPLD1, GPR88, GPRASP3, GPX7, GRN, GTF2A1, GUCY1A2, GULP1, H2AC4, H2AC6, H2AC8, H2AZ2, H2BC5, HADHA, HBB, HCN2, HLA-DMA, HLF, HLTF, HNF4A, HNRNPH3, HS6ST1,
IDH2, IFRD2, IFT81, IKBKE, IL17RC, INTS3, IQGAP1, ITGB5, ITIH4, KIFBP, KNG1, KNOP1, LAGE3, LHCGR, LINC00652, LINC01565, LSR, LYRM1, MAPKAPK2, MBTPS1, MLN, MTFR1, MYL9, NENF, NNT,
NPR1, NPRL3, NR4A2, ODAD2, OLFML2B, OXCT1, PEX11A, POLG2, PRPF18, PSME2, PUF60, RAB27A, RAC2, RAI14, RBM6, RECK, RNMT, RRS1, RUVBL1, SACK1E, SATB1, SLC5A6, SOS2, SPAG7, STAT5B,
TADA3, TENT4A, TFDP1, TIMM17B, TMCO1, TRAPPC13, WASF3, YKT6, ZC2HC1C, ZNF451, ZSCAN18, ZSCAN2
